Organism: Mus musculus
Source: Enrichr library HDSigDB Mouse 2021
Set type: gene signatures collected for Huntington's disease research
Resource: https://www.hdinhd.org/

Genes (398):
Rpgrip1, Cavin1, Ndufb6, Mapk14, Pomt1, Ddx41, Cend1, Nop53, Ppp6r1, Nkd1, Washc4, Cdv3, Brd4, Chd4, Wdr74, Antkmt, Sarnp, Uchl3, Apip, Smc1a, Rdh14, Cnpy4, Itga7, Ndufa9, Syde1,
Cmc2, Ik, Rpl27, Reps1, Mcrs1, Tent4a, Sgtb, Ints13, Hadha, Arid1a, Bola3, Snrk, Dnmt3a, Ebag9, Slc30a1, Otx2, Edem1, Zc3h11a, Prkd3, Bpifb1, Hsd17b4, Tpgs2, Dnpep, Fdft1, Naa16,
Arih1, Pyurf, S100a4, Rbm12, Cpne2, Mrpl35, Ubfd1, Cpeb3, Me1, Snapc3, Jmjd1c, Ddx3y, Gatad2b, Map3k20, Rpl11, Dhdh, Vwa8, Mapk1ip1l, Fbxo44, Zfp36l2, Tmcc1, Cdc5lrt1, Rpl22l1, Pign, Prps2,
Ilf3, Exoc7, Nrxn1, Gas6, Cdk16, Wdr81, Stxbp3, Atf4, Rbms2, Ndufa6, Mtcp1, Hmg20a, Dnlz, Fbln1, Ndufb5, Pigq, Eif3c, Fbxo28, Lyrm2, Zbed6, Myo1h, Exoc4, Sigmar1, Rabgef1, Akr1b7,
Abhd11, Asb7, Slc29a3, Cep68, Trip11, Polr1d, Hsd17b7, Mob1b, Ephx1, Lrrc28, Tnrc6a, P2rx4, Trappc8, Hdac7, Pbx1, Oaz2, Nfia, Fam120a, Trmt112, Ntan1, Tmem179b, Rpf1, Ormdl3, Fance, Clasp1,
Hapln1, Fastkd2, Ubqln2, Nsrp1, Nipbl, Rps13, Plekhj1, G6pc3, Snapc1, Coasy, Spop, Mrps6, Mcl1, Iffo2, Npm1, Nbn, Aff1, Lifr, Smap1, Bnip2, Notch3, Taok3, Lpgat1, Ccser2, Rprd2,
Tet3, Mrps5, Yif1b, Higd1a, Emp2, Pcdh1, Gabpa, Ddx17, Slc25a17, Slc9a8, Safb, Nudc, Smc5, Abcc5, Gins4, Tmem135, Efhd1, Rad23a, Spsb4, Tm9sf4, Pacc1, Llgl1, Psmd4, Eif2b4, Atp13a1,
Hivep3, Rasal2, Dlst, Gfm1, Mims2, Slc35h1, Arhgef19, Ift43, Dennd5b, Rab22a, Apool, Pax6, Kif2a, Dido1, Ccng1, Pgpep1, Pgs1, Xpnpep1, Natd1, Cgrrf1, Egln1, Elp2, Spata1, Osbpl7, Hdlbp,
Abcb9, Sod3, Ppara, Nelfa, Ep300, Ptpn9, Clns1a, Lamp2, Phf20, Snap29, Bcap31, Fem1a, Vps25, Sap25, Mycbp, Rnf24, Tcf7l1, Rufy2, Babam2, Slbp, Tubg1, Rab2b, Acot1, Vps13d, Mvb12a,
Rmi1, Tatdn3, Chd2, Cherp, Pag1, Lage3, Cfl1, Ramp2, Carhsp1, Smpd3, Ppm1b, Gnaq, Fer, Ankrd12, Dnal4, Syncrip, Mmaa, Arhgap21, Rps20, Pla2g6, Dnajc1, Usp1, Lsm1, Ifit2, Tmem9b,
Coq10b, Cdk4, Smarcal1, Aldh3a2, Dym, Fam13c, Nfkbia, Utp23, Nxt1, Erp29, Slc39a6, Rpl22, Trpc4ap, Snhg10, Asap1, Xpot, Rpl5, Tbcb, Tbc1d20, Timm17a, Rcn2, Mrpl4, Rab4b, Pno1, Tomm22,
Txndc17, Cln5, Lars2, E2f5, Il2, Lrch4, Tex261, Coro7, Mdh2, Klf12, Ythdf1, Sirt5, Mrpl57, Ddx27, Fmc1, Txndc9, Ncoa6, Stx18, Gnpnat1, Pak1, Brap, Phf3, Tet2, Mrpl44, Egfl8,
Bckdk, Mok, Tmem263, Sbf2, Rpain, Rbm5, Znrd2, Psmd9, Pts, Isca2, Lpp, Cuta, Anks3, Rps27l, Pik3c2a, Dnajc8, Scfd1, Slc14a1, Ccnh, Wdr73, Cdc42bpa, Dld, Erap1, Tifa, Washc3,
Hdgf, Ints3, Fto, Samm50, Smo, Akap13, Dctn6, Ppp3cb, Pnp, Pigb, Fcho2, Sec23ip, Tmem242, Sf3b5, Adam17, Kdm4c, Foxo3, Nfx1, Syngr2, Fundc2, Psme3ip1, Fam50a, Rbm42, Arhgef2, Aco1,
Adprs, Plpp1, Srgap1, Creb1, Zscan26, Casp3, Poldip3, Txnip, Ankzf1, Per1, Rims2, Cops5, Tbpl1, Pcdh8, Rapgef6, Sucla2, Tmem86a, Ercc6l2, Usp8, Rundc3a, Kpna3, Rnf170, Nop10, Tmcc2, Rora,
Arx, Clk4, Cep97, Fgf2, Aak1, Apc2, Entpd1, Vps41, Supv3l1, Anxa6, Acat1, Smim12, Fuca1, Nfat5, Jmy, Ist1, Rab1b, Coq3, Ubiad1, Zfpl1, Dcaf13, Elp3, Polr1e

Gene set: Genes Enriched In Irradiated Vs Control NSCs PMID29983386
Study: PMID:29983386
